Organism: Homo sapiens
Source: CM4AI KOLF21J CRISPRi Gene Perturbation Atlas, Harmonizome

Up-regulated genes (228):
CCDC81, SLA2, ACSM5, PAX5, ACE2, LAX1, RGCC, GALNT13, PDE6B, TRPC7, TOPAZ1, SPACA5, CYLC2, EPB42, GPR179, PCDHA3, MYEOV, SLC22A24, NR4A3, CLEC14A, ANKRD1, PDE7B, TNFRSF17, ESAM, TPBGL,
LRIT1, IL23R, TNFRSF11B, PCDHA8, ADRB1, ARSF, CD276, AKR7L, EDN3, DHRS9, TPSB2, CTXND2, TCF21, RAB6D, GPX6, TMEM254, OR51M1, CIB4, CHRM1, LZTFL1, TMEM230, TMEM143, MS4A12, CST7, PRB4,
PGA5, SIGLECL1, NUTM2B, AQP1, LRTM2, AGR3, CDH19, RASL10A, NT5M, MEIKIN, EIF2S3B, LAMP5, SLC39A2, PRR35, TAS2R40, ABCG5, SP6, LYPD3, SCEL, OR2AT4, CCDC187, ANXA13, RIMBP3C, LGR5, CASQ1,
FAM81B, ENDOU, HBZ, SERINC4, FCAR, LHX6, TLR8, TPPP, ABCA7, ISM1, FIMP1, CHADL, TAS1R2, C18orf63, MTERF1, GATA4, PHKA2, SLC12A3, MDFIC2, UNC13C, GBP6, C8orf48, CHRNG, LHX2, POSTN,
MKRN2, COQ5, CLEC4D, PCDHGC4, S100A5, CAGE1, SULT1A2, FAM234B, SH2D7, ANXA2R, ACSM4, HORMAD1, DMAC2, IL1B, TMC2, LHB, DCAF4L1, CDKN2C, ASB17, AGTR1, HUS1, ALDH8A1, DLX3, TMEM212, HPGD,
CFAP97D1, SRPX2, SPMIP1, LOC112694756, TRAF3IP3, RPUSD1, SCNN1B, SIPA1L1, RAD9B, NHLRC1, KIF18A, H4C15, DIO3, RAB6C, PCDHB1, CRISP1, TMPRSS13, FAM180B, SPAG8, CRYAA, RUNX1, TNNI2, NR2F1, MUC22, EEFSEC,
SPINK13, GPR37L1, CASQ2, CCDC38, HSPB7, IRF5, MAEL, STX17, CCR6, ARR3, CATSPER4, CD5, ZPLD1, LBX2, UBE2E2, LRRC74A, FAM90A12, CFHR4, LEP, PRRT1B, TDRD6, PPEF2, PRG3, MIA, TLE7,
EZHIP, CPO, LTB4R2, PLA1A, OR2A25, NDUFA3, GNAO1, TMIGD1, HHIPL2, TRIM74, CLDN9, GDF7, DLX2, AKIRIN2, LST1, LRRC61, IL5RA, SPATS2L, CD46, KCNV1, MROH2A, CCT2, EIF2AK1, B4GALNT2, DDC,
FATE1, MSX2, CLEC7A, HHEX, KCNE4, SRA1, DMRTB1, SRMS, C20orf204, AGGF1, SBSN, TAS2R43, PLA2G5, CSRP3, SEC24A, PRDX4, ANG, TIMD4, SOCS4, SLC36A2, KAT14, ATP6V1B1, GJD4, VIPAS39, FGF21,
SUPT7L, MBLAC2, FRK

Silenced gene: FCHSD1
